Gene list: CPC014 PHH 24H-bl-052-10.0
Species: Homo sapiens
Database: Enrichr library LINCS L1000 Chem Pert
Set type: genes differentially expressed after treatment with a drug or compound
Resource: https://clue.io/

Up-regulated or higher (28):
SPEN, ATP6V0A2, ATXN1, CLEC16A, CENPS, RAB3GAP2, GOLGA2, CREB1, ITGBL1, TM4SF1, ARHGAP19, MAU2, CTTN, TCF20, GPD2, GLUL, COCH, QKI, ATP2A3, KLK13, ANAPC5, GLRX, HTR3A, KRIT1, CTBP2,
APOA1, ADCY2, ARL6IP4

Down-regulated or lower (40):
- B4GALT3 (beta-1,4-galactosyltransferase 3)
- BMP7 (bone morphogenetic protein 7)
- DOCK6 (dedicator of cytokinesis 6)
- ZSCAN5A (zinc finger and SCAN domain containing 5A)
- KAZALD1 (Kazal type serine peptidase inhibitor domain 1)
- PNLIPRP1 (pancreatic lipase related protein 1)
- EP300 (EP300 lysine acetyltransferase)
- BNC2 (basonuclin zinc finger protein 2)
- ERAP1 (endoplasmic reticulum aminopeptidase 1)
- GHITM (growth hormone inducible transmembrane protein)
- FAM120A (family with sequence similarity 120 member A)
- IKBKE (inhibitor of nuclear factor kappa B kinase subunit epsilon)
- PGRMC1 (progesterone receptor membrane component 1)
- H2BC12 (H2B clustered histone 12)
- HADHA (hydroxyacyl-CoA dehydrogenase trifunctional multienzyme complex subunit alpha)
- CRY2 (cryptochrome circadian regulator 2)
- CRTC3 (CREB regulated transcription coactivator 3)
- AMZ2 (archaelysin family metallopeptidase 2)
- ARMH3 (armadillo like helical domain containing 3)
- CGGBP1 (CGG triplet repeat binding protein 1)
- CEP83 (centrosomal protein 83)
- TNFRSF21 (TNF receptor superfamily member 21)
- CALM1 (calmodulin 1)
- CD81 (CD81 molecule)
- ATP9A (ATPase phospholipid transporting 9A)
- ABHD2 (abhydrolase domain containing 2, acylglycerol lipase)
- ZSWIM1 (zinc finger SWIM-type containing 1)
- CASKIN2 (CASK interacting protein 2)
- DSG2 (desmoglein 2)
- AP3S2 (adaptor related protein complex 3 subunit sigma 2)
- C6orf62 (chromosome 6 open reading frame 62)
- CLN3 (CLN3 lysosomal/endosomal transmembrane protein, battenin)
- BBS4 (Bardet-Biedl syndrome 4)
- FGA (fibrinogen alpha chain)
- ZNF862 (zinc finger protein 862)
- CEP135 (centrosomal protein 135)
- AMOT (angiomotin)
- DHRS2 (dehydrogenase/reductase 2)
- CASP2 (caspase 2)
- DDR1 (discoidin domain receptor tyrosine kinase 1)
